carisoprodol-6610
Homo sapiens, Harmonizome dataset CMAP Signatures of Differentially Expressed Genes for Small Molecules

Set type: small molecule perturbation
Association: gene-small molecule associations by differential expression of gene following small molecule perturbation
Measurement: gene expression by microarray

Increased expression (96):
- AADAC (arylacetamide deacetylase)
- ABCB6 (ATP binding cassette subfamily B member 6 (LAN blood group))
- ADAM22 (ADAM metallopeptidase domain 22)
- ADAP1 (ArfGAP with dual PH domains 1)
- AGER (advanced glycosylation end-product specific receptor)
- APOC4 (apolipoprotein C4)
- ARHGDIA (Rho GDP dissociation inhibitor alpha)
- ASAP3 (ArfGAP with SH3 domain, ankyrin repeat and PH domain 3)
- ATXN3L (ataxin 3 like)
- BACH1 (BTB domain and CNC homolog 1)
- BMP15 (bone morphogenetic protein 15)
- BTF3P12 (basic transcription factor 3 pseudogene 12)
- BTG2 (BTG anti-proliferation factor 2)
- C8A (complement C8 alpha chain)
- CACNG4 (calcium voltage-gated channel auxiliary subunit gamma 4)
- CARD14 (caspase recruitment domain family member 14)
- CD27 (CD27 molecule)
- CDK2 (cyclin dependent kinase 2)
- CILP (cartilage intermediate layer protein)
- COL6A1 (collagen type VI alpha 1 chain)
- DAGLA (diacylglycerol lipase alpha)
- DCAF15 (DDB1 and CUL4 associated factor 15)
- DDO (D-aspartate oxidase)
- DHX34 (DExH-box helicase 34)
- EDNRB (endothelin receptor type B)
- EHD2 (EH domain containing 2)
- ENTPD4 (ectonucleoside triphosphate diphosphohydrolase 4)
- ESR1 (estrogen receptor 1)
- FAM163A (family with sequence similarity 163 member A)
- FGF1 (fibroblast growth factor 1)
- FMOD (fibromodulin)
- FOXF1 (forkhead box F1)
- FOXG1 (forkhead box G1)
- FRMPD1 (FERM and PDZ domain containing 1)
- GABBR2 (gamma-aminobutyric acid type B receptor subunit 2)
- GCNT2 (glucosaminyl (N-acetyl) transferase 2 (I blood group))
- GIPR (gastric inhibitory polypeptide receptor)
- GNRHR (gonadotropin releasing hormone receptor)
- GRM8 (glutamate metabotropic receptor 8)
- H2BC17 (H2B clustered histone 17)
- HOXA1 (homeobox A1)
- HOXC10 (homeobox C10)
- HPX (hemopexin)
- IFNA2 (interferon alpha 2)
- KCNK15 (potassium two pore domain channel subfamily K member 15)
- KCNS1 (potassium voltage-gated channel modifier subfamily S member 1)
- KCTD17 (potassium channel tetramerization domain containing 17)
- KIDINS220 (kinase D interacting substrate 220)
- KLF1 (KLF transcription factor 1)
- KLHL22 (kelch like family member 22)
- LINC00474 (long independently transcribed non-coding RNA 474)
- MAF (MAF bZIP transcription factor)
- MAGEA5P (MAGE family member A5, pseudogene)
- MAPK10 (mitogen-activated protein kinase 10)
- MED25 (mediator complex subunit 25)
- MUC6 (mucin 6, oligomeric mucus/gel-forming (gene/pseudogene))
- NEFM (neurofilament medium chain)
- NOVA1 (NOVA alternative splicing regulator 1)
- OSGIN2 (oxidative stress induced growth inhibitor family member 2)
- PCDHB17P (protocadherin beta 17 pseudogene)
- PDE11A (phosphodiesterase 11A)
- PDK4 (pyruvate dehydrogenase kinase 4)
- PHF20 (PHD finger protein 20)
- PPARD (peroxisome proliferator activated receptor delta)
- PTCRA (pre T cell antigen receptor alpha)
- PTEN (phosphatase and tensin homolog)
- RAB40A (RAB40A, member RAS oncogene family)
- RAI1 (retinoic acid induced 1)
- RCE1 (Ras converting CAAX endopeptidase 1)
- REEP2 (receptor accessory protein 2)
- REL (REL proto-oncogene, NF-kB subunit)
- RGCC (regulator of cell cycle)
- RGS5 (regulator of G protein signaling 5)
- RND1 (Rho family GTPase 1)
- SCAPER (S-phase cyclin A associated protein in the ER)
- SCG2 (secretogranin II)
- SFI1 (SFI1 centrin binding protein)
- SLC2A9 (solute carrier family 2 member 9)
- SLCO2B1 (solute carrier organic anion transporter family member 2B1)
- SNTB1 (syntrophin beta 1)
- SPTBN1 (spectrin beta, non-erythrocytic 1)
- STAT5B (signal transducer and activator of transcription 5B)
- STC1 (stanniocalcin 1)
- STMN4 (stathmin 4)
- STS (steroid sulfatase)
- STXBP5L (syntaxin binding protein 5L)
- SVIL (supervillin)
- TAAR3P (trace amine associated receptor 3, pseudogene)
- TBCD (tubulin folding cofactor D)
- TFPI (tissue factor pathway inhibitor)
- TGFA (transforming growth factor alpha)
- TLR2 (toll like receptor 2)
- TMPRSS4 (transmembrane serine protease 4)
- TNNT3 (troponin T3, fast skeletal type)
- TRIM31 (tripartite motif containing 31)
- ZNF24 (zinc finger protein 24)

Decreased expression (99):
AFAP1, ALDH1B1, ALDH2, ALKBH4, AP1G2, ASB7, ATP8B1, B3GNT3, BAHD1, BCKDHA, CAPN15, CENPQ, CIDEB, CLSPN, CNN2, CORO2A, CYP26B1, CYP2R1, CYP39A1, DDX54, DNAJC3, ECM1, EEF2KMT, ELP6, EN1,
ETNK2, EVPL, FAAP100, FANCC, FBXW12, FBXW7, GABBR1, GABRR2, GUSBP3, H4C5, HLX, HSD17B8, HSPA1L, HYMAI, IKZF5, IRF2BP1, KCNMB3, KIAA0753, LMTK1, LOC100272216, LRRC37A3, MAGEF1, MAN2C1, MBTD1, MED22,
MICALL2, MRNIP, MTG1, NCOA2, NSUN6, NT5M, OLFML2A, OR7E47P, P3H2, PACS1, PADI1, PARM1, PCSK7, PGAP6, PIP5K1C, PLEKHA2, PLXNB3, PPT2, PRR7, PTDSS2, PTK7, RNF125, S100A3, SLC12A9, SLC35C1,
SLC37A1, SLC50A1, SND1-IT1, STAG3L4, TAP1, THRAP3, TIMM50, TOP6BL, TRMU, UBIAD1, USP19, WDR18, ZBTB44, ZDHHC18, ZFP30, ZNF214, ZNF264, ZNF286A, ZNF358, ZNF442, ZNF446, ZNF510, ZNF551, ZNF652
